# MAN2B1

Organism: Homo sapiens
Source: CM4AI KOLF21J CRISPRi Gene Perturbation Atlas, Harmonizome

Up-regulated genes (240):
PFDN2, FMO2, ZNF529, HS3ST2, ZG16B, GPR22, ZNF132, SCN3A, GNG13, SLC38A4, LRRC74B, CLCA1, SOX1, NR0B1, PLA1A, KY, PTGER1, ERMN, IFIT2, LPA, S100A1, DPEP2NB, QSOX1, ZNF19, UNC93A,
MMP24OS, TNN, PGAP1, CD274, MAGEA12, POTEC, FRRS1, SPAM1, NLRP9, SNTN, DOK2, CTXND1, TRIM29, CDH10, TOX4, EPHA3, PENK, KCNJ9, ERAS, VAV1, GMCL2, UBE2K, CABP4, MEGF11, MYMK,
PCDH8, SYNGR4, CLDN5, ZNF503, PCDHB9, BTG4, IL12RB2, GJA5, TIPE2, PPIAL4H, SULT2A1, ERAP2, BMP3, A1CF, ZFP90, RBM20, OTUD6A, FYB1, HSD3B1, KLHL10, LY6H, TMEM72, SLC22A25, PTGFR, RHOBTB3,
POTEF, NR5A1, ARMS2, LHFPL6, GLUD2, ADGRF5, ASTL, SIX6, TEKT5, GLYATL3, SOBP, TBX5, PPP3CC, AZGP1, WDR93, STX11, SAA4, GRIN1, ASIC3, FCMR, IL12A, EQTN, LOC122455340, BZW2, FGF16,
TNFSF8, P2RX1, RXYLT1, SACS, TRAPPC14, SLAIN2, CSF1R, OOSP1, CFAP97D2, CIDEA, NHERF4, SMPD3, TMEM218, FAM240C, PBOV1, FURIN, CRH, MDFI, SGCA, GEMIN2, SLC38A10, ADAM29, C6, TLR6, KCTD6,
C2CD4B, ARHGAP15, RICTOR, PNLIPRP3, KLK12, XKR3, ATOH7, B3GLCT, VPS41, SLC22A17, CLCN1, SRPX, ATP10B, DGKI, CCDC110, OCSTAMP, PRSS55, TAFA3, MMP24, ZNF506, GOLGA8Q, CD79A, SLC6A20, MUCL3, FGF17,
CD27, NEUROD1, SPDYE16, LIX1, LY96, ROPN1B, CACNA1B, SDR9C7, SMDT1, KIAA1755, ELOA2, RNF39, KCNA5, GNG5B, RAD23B, NDUFA13, WDR87, ABO, AGT, FGF4, RAMP3, OLIG3, RTN4RL1, GDPD4, HBA2,
ZNF436, NBR1, RAX, UBE2U, DCT, TMEM184A, REEP4, ACR, PPM1J, NDRG1, MGP, SLC26A9, RLIG1, ANXA13, CIB4, CASQ2, SPATA25, HNF4A, PPP1R27, IL2RA, LCN9, HELT, SPDEF, CST5, ULBP3,
TAF9B, TRPM5, SLA, OR14A2, CYSLTR1, CLDN16, LTB4R2, ADCY8, DMRT1, CDH3, SPA17, HMGN2, MYL5, SPAAR, CASR, TMPRSS6, C1QTNF9, CHST1, GARIN6, A3GALT2, SNX21, CMTR1, DNAJB13, ECM1, CPED1,
CARMIL3, ENAM, GPR84, SAXO1, DNTT, DERPC, NPAS4, MYL2, ALLC, FSHR, GOLGA8N, RRAD, SBSN, PLCL2, RNF224
